Organism: Homo sapiens
Source: Enrichr library LINCS L1000 Chem Pert
Set type: genes differentially expressed after treatment with a drug or compound
Resource: https://clue.io/

Up-regulated or higher (91):
WNT7A ADAMTS8 DNTTIP2 DVL1 SLC25A13 COLEC12 MEIS3P1 WASHC3 LDAH BZW1 MLEC MAP2K2 EXT1 TAOK2 ITGA2B ENSA MT1G GAR1 CBLL1 XK UBAP2L LDLRAP1 BCL7C ABI2 PWP1
AAK1 PTPN21 ABCB6 MTMR7 LILRB3 EIF4B HSPA13 ZBTB35 AKAP13 IGHM EFCAB11 PHKA1 ITCH KCND3 NEU2 CLU IPO13 GPATCH1 TCF3 NPBWR2 ICAM2 PRPSAP2 PCBD1 DR1 PTN
DUSP6 PGGT1B LSM14A DICER1 ANO10 EPAS1 FERMT2 GINS3 EPS8 H2BC21 NBR1 NCR3 SGF29 IL6ST ZNF365 KPNB1 HUNK LOC100508797 LRRC41 PMP22 CCL2 STAT1 CFAP68 CCND2 IFT122
MIA2 ATP6V0A2 KAT8 DGAT1 PDGFRA HTR5A IL15 ITGB1BP1 PKIG YME1L1 CTSL COX7C USP15 CEP68 DBI AASS

Down-regulated or lower (73):
- ABHD2 (abhydrolase domain containing 2, acylglycerol lipase)
- ACRV1 (acrosomal vesicle protein 1)
- ADAM3A (ADAM metallopeptidase domain 3A (pseudogene))
- ADCK2 (aarF domain containing kinase 2)
- ADCY2 (adenylate cyclase 2)
- ADSL (adenylosuccinate lyase)
- AKR1C1 (aldo-keto reductase family 1 member C1)
- AKTIP (AKT interacting protein)
- ALPK3 (alpha kinase 3)
- AMZ2 (archaelysin family metallopeptidase 2)
- APBB2 (amyloid beta precursor protein binding family B member 2)
- ARL2BP (ARF like GTPase 2 binding protein)
- ASMT (acetylserotonin O-methyltransferase)
- ATP6V0E1 (ATPase H+ transporting V0 subunit e1)
- ATP6V1E1 (ATPase H+ transporting V1 subunit E1)
- ATXN7L1 (ataxin 7 like 1)
- B3GALT1 (beta-1,3-galactosyltransferase 1)
- BABAM2 (BRISC and BRCA1 A complex member 2)
- BATF (basic leucine zipper ATF-like transcription factor)
- BBS7 (Bardet-Biedl syndrome 7)
- BCLAF1 (BCL2 associated transcription factor 1)
- BNC1 (basonuclin zinc finger protein 1)
- C2 (complement C2)
- CACYBP (calcyclin binding protein)
- CALY (calcyon neuron specific vesicular protein)
- CAPN10 (calpain 10)
- CCDC25 (coiled-coil domain containing 25)
- CCL11 (C-C motif chemokine ligand 11)
- CCL5 (C-C motif chemokine ligand 5)
- CD6 (CD6 molecule)
- CEP85 (centrosomal protein 85)
- CHD7 (chromodomain helicase DNA binding protein 7)
- CIB2 (calcium and integrin binding family member 2)
- CLEC4M (C-type lectin domain family 4 member M)
- CLTB (clathrin light chain B)
- COMT (catechol-O-methyltransferase)
- CPNE6 (copine 6)
- CSPG4 (chondroitin sulfate proteoglycan 4)
- DCC (DCC netrin 1 receptor)
- DHRS2 (dehydrogenase/reductase 2)
- DLEC1 (DLEC1 cilia and flagella associated protein)
- DPYD (dihydropyrimidine dehydrogenase)
- DRD1 (dopamine receptor D1)
- DSG2 (desmoglein 2)
- EHMT1 (euchromatic histone lysine methyltransferase 1)
- EPB41L1 (erythrocyte membrane protein band 4.1 like 1)
- ERLIN1 (ER lipid raft associated 1)
- FGA (fibrinogen alpha chain)
- GATA3 (GATA binding protein 3)
- GNB1L (G protein subunit beta 1 like)
- GPR88 (G protein-coupled receptor 88)
- HCG4 (HLA complex group 4)
- HLF (HLF transcription factor, PAR bZIP family member)
- HLTF (helicase like transcription factor)
- HPCAL1 (hippocalcin like 1)
- IGFBP1 (insulin like growth factor binding protein 1)
- IGFBP3 (insulin like growth factor binding protein 3)
- ITGA2 (integrin subunit alpha 2)
- LPGAT1 (lysophosphatidylglycerol acyltransferase 1)
- MPP3 (MAGUK p55 scaffold protein 3)
- NOL3 (nucleolar protein 3)
- NOP14-AS1 (NOP14 antisense RNA 1)
- NOX1 (NADPH oxidase 1)
- NPR2 (natriuretic peptide receptor 2)
- PGCKA1 (PDCD10 and GCKIII kinases associated 1)
- PLXNA1 (plexin A1)
- PMS2P3 (PMS1 homolog 2, mismatch repair system component pseudogene 3)
- PPP2R5D (protein phosphatase 2 regulatory subunit B'delta)
- PSMC6 (proteasome 26S subunit, ATPase 6)
- PUM2 (pumilio RNA binding family member 2)
- TSLIG2 (tRNA splicing ligase complex subunit 2)
- ZNF132 (zinc finger protein 132)
- ZNF862 (zinc finger protein 862)

Gene set: CPC006 NCIH1694 6H-nicardipine hydrochloride-10.0
